Gene set: Imiquimod (hydrochloride)_NCI-H460
Species: Homo sapiens
Database: Harmonizome dataset Tahoe Therapeutics Tahoe 100M Perturbation Atlas
Description: Imiquimod (hydrochloride) perturbation in NCI-H460 cell line (Tahoe Therapeutics)
Set type: drug perturbation
Association: gene-drug perturbation associations by differential expression of gene following drug perturbation
Measurement: gene expression by RNA-seq

Increased expression (100):
FN1, CDH11, MCL1, ELL2, PM20D1, PDLIM5, ERRFI1, KYNU, SPTBN1, RPL3, SOD2, EPB41L3, NEK7, SLC2A3, SLC39A8, FNDC3B, SAMD4A, ADGRD1, PJA2, GDA, MYOF, RASSF8, LAMC1, DCBLD2, DOCK4,
CD109, CHD1, AGFG1, CXCL8, BMP6, ZEB2, NCKAP1, NRCAM, SMOC1, VCL, KDM6A, HSPA8, UBAP2L, BCAR3, STC1, FLNA, DYNC1H1, CRIM1, GPRC5A, DST, IGFBP3, ESYT2, NCOR2, ERO1A, ITPRID2,
TRIO, FMNL2, NCAM1, SERPINB2, ARRDC3, EFNA5, GPRIN3, TSC22D2, DHFR, PTPN12, SPAG9, CASC3, IFIT1, SAR1A, PYGL, USP9X, CD46, TNIP1, ANXA5, NPAS2, CEP72, RAB3B, RNF145, TGFBI, NUP58,
CXCL5, EIF4H, CDH13, PSME4, EEF2, MARCHF6, CORO1C, MAFK, COL4A6, SERPINB11, ZFC3H1, RAPH1, CTIF, SRGAP1, GRB10, KDM5C, HIF1A, CTSL, RAPGEF2, PITPNC1, MSN, BDNF, CHL1, EFEMP1, AFDN

Decreased expression (100):
- GAPDH (glyceraldehyde-3-phosphate dehydrogenase)
- HSP90B1 (heat shock protein 90 beta family member 1)
- VIM (vimentin)
- TMSB10 (thymosin beta 10)
- PTMA (prothymosin alpha)
- RPS6 (ribosomal protein S6)
- HSPA5 (heat shock protein family A (Hsp70) member 5)
- RPLP1 (ribosomal protein lateral stalk subunit P1)
- FTL (ferritin light chain)
- RPS8 (ribosomal protein S8)
- RPS27A (ribosomal protein S27a)
- TPT1 (tumor protein, translationally-controlled 1)
- RPL37A (ribosomal protein L37a)
- RPL26 (ribosomal protein L26)
- RPL12 (ribosomal protein L12)
- RPS12 (ribosomal protein S12)
- S100A6 (S100 calcium binding protein A6)
- RPL19 (ribosomal protein L19)
- RPL23 (ribosomal protein L23)
- RPL31 (ribosomal protein L31)
- CANX (calnexin)
- HSP90AA1 (heat shock protein 90 alpha family class A member 1)
- NAP1L1 (nucleosome assembly protein 1 like 1)
- RPS19 (ribosomal protein S19)
- RPL9 (ribosomal protein L9)
- NALF1 (NALCN channel auxiliary factor 1)
- ENO1 (enolase 1)
- RPS3 (ribosomal protein S3)
- RPL35A (ribosomal protein L35a)
- RPS24 (ribosomal protein S24)
- PABPC1 (poly(A) binding protein cytoplasmic 1)
- RPL34 (ribosomal protein L34)
- S100A10 (S100 calcium binding protein A10)
- MT2A (metallothionein 2A)
- NUCKS1 (nuclear casein kinase and cyclin dependent kinase substrate 1)
- ASPH (aspartate beta-hydroxylase)
- CYP1B1 (cytochrome P450 family 1 subfamily B member 1)
- RPLP2 (ribosomal protein lateral stalk subunit P2)
- EIF1 (eukaryotic translation initiation factor 1)
- P4HB (prolyl 4-hydroxylase subunit beta)
- HSPD1 (heat shock protein family D (Hsp60) member 1)
- EIF4A1 (eukaryotic translation initiation factor 4A1)
- ADAMTS6 (ADAM metallopeptidase with thrombospondin type 1 motif 6)
- TM4SF1 (transmembrane 4 L six family member 1)
- PDE4D (phosphodiesterase 4D)
- SMYD3 (SET and MYND domain containing 3)
- MDM2 (MDM2 proto-oncogene)
- RPS23 (ribosomal protein S23)
- RPS27 (ribosomal protein S27)
- HSP90AB1 (heat shock protein 90 alpha family class B member 1)
- TXNRD1 (thioredoxin reductase 1)
- B2M (beta-2-microglobulin)
- RPL36 (ribosomal protein L36)
- ASH1L (ASH1 like histone lysine methyltransferase)
- NPM1 (nucleophosmin 1)
- RPS29 (ribosomal protein S29)
- RPS16 (ribosomal protein S16)
- UBC (ubiquitin C)
- RPS14 (ribosomal protein S14)
- RPL37 (ribosomal protein L37)
- GNAS (GNAS complex locus)
- ACTG1 (actin gamma 1)
- RPL36A (ribosomal protein L36a)
- SLC38A2 (solute carrier family 38 member 2)
- RPL5 (ribosomal protein L5)
- PLCB1 (phospholipase C beta 1)
- RPLP0 (ribosomal protein lateral stalk subunit P0)
- ABL2 (ABL proto-oncogene 2, non-receptor tyrosine kinase)
- RPS25 (ribosomal protein S25)
- RPS21 (ribosomal protein S21)
- PTGR1 (prostaglandin reductase 1)
- RPL7A (ribosomal protein L7a)
- RPL35 (ribosomal protein L35)
- CD55 (CD55 molecule (Cromer blood group))
- PDIA3 (protein disulfide isomerase family A member 3)
- LDHA (lactate dehydrogenase A)
- PDIA4 (protein disulfide isomerase family A member 4)
- RPS17 (ribosomal protein S17)
- JMJD1C (jumonji domain containing 1C)
- VDAC1 (voltage dependent anion channel 1)
- RPS13 (ribosomal protein S13)
- PCBP2 (poly(rC) binding protein 2)
- CALR (calreticulin)
- SET (SET nuclear proto-oncogene)
- RPL28 (ribosomal protein L28)
- MAML3 (mastermind like transcriptional coactivator 3)
- RPS4X (ribosomal protein S4 X-linked)
- RPL13A (ribosomal protein L13a)
- PDE10A (phosphodiesterase 10A)
- P4HA1 (prolyl 4-hydroxylase subunit alpha 1)
- RPL32 (ribosomal protein L32)
- WSB1 (WD repeat and SOCS box containing 1)
- EIF5B (eukaryotic translation initiation factor 5B)
- SRGN (serglycin)
- HLA-B (major histocompatibility complex, class I, B)
- MORF4L2 (mortality factor 4 like 2)
- RPL38 (ribosomal protein L38)
- RPL18 (ribosomal protein L18)
- ASTN2 (astrotactin 2)
- RPL11 (ribosomal protein L11)
